# BRD-A39996500_radicicol_HME1_24_h_3.33_um

Organism: Homo sapiens
Source: Harmonizome dataset LINCS L1000 CMAP Signatures of Differentially Expressed Genes for Small Molecules
Set type: small molecule perturbation
Association: gene-small molecule associations by differential expression of gene following small molecule perturbation
Measurement: gene expression by L1000 assay

Increased expression (148):
1060P11.3, ABCC1, ABHD4, ACKR3, ADAM17, ADAMTS5, ADI1, AKR1B10, AKR1C1, AKR1C2, AKR1C3, ALDH1A1, ALDH1A2, ALDOC, APOL1, ATP6V0E1, ATRX, AVPI1, BMP7, BPTF, BRD2, BRD4, C1S, CBLB, CD58,
CDK19, CELF2, CES1, CHPT1, CLU, COL2A1, CRABP1, CREB1, CREBBP, CTSA, CYP1B1, DHRS2, DNAJB1, DNAJB2, EEF1A2, ELF4, EPHX1, FADS1, FAM117A, FAM13B, FBXO11, FOXO4, FTH1, G6PD, GABARAPL1,
GATA3, GCLC, GCLM, GDF15, GLA, GPNMB, GRN, HMOX1, HOXA5, HSPA1A, HSPA6, HSPB8, HSPH1, HTATIP2, KDM2A, KDM3A, KEAP1, KLHL24, KRT13, KRT6A, LBH, LRP4, MAN1A1, MAP1LC3B, ME1,
MIR22HG, NCOA3, NDRG1, NEU1, NKTR, NQO1, NUPR1, P4HA1, PBXIP1, PDIA3, PIEZO2, PIK3C2B, PIK3R3, PIR, PLIN2, PLPP3, POR, PPP1R3C, PRRC2C, PSAP, QPRT, RABEP2, RAPGEF2, RB1CC1, RBBP6,
RFX5, RND3, RNF114, RRAGC, S100A4, S100A8, SAR1A, SCD, SECISBP2L, SERINC5, SERPINA3, SFN, SLC11A2, SLC2A1, SLC5A3, SLC6A8, SLC7A11, SOD1, SOS1, SPR, SQSTM1, ST13, STAM, STAT1, STK38,
SULT1A1, TALDO1, TAX1BP1, THUMPD1, TLK1, TNPO1, TRAF5, TUFT1, TXNRD1, UBR4, UBXN4, UCP2, UGDH, USP3, USP47, USP7, USP9X, VAMP1, WNK1, WWP1, YPEL5, ZMYM2, ZNF292

Decreased expression (177):
TNFAIP3, ENO1, DUSP5, TM4SF1, EDNRA, DDB2, MGP, TFPI2, DUSP6, CCN1, ARHGDIB, HBEGF, AREG, STEAP1, PDGFC, MAPT, ACTA2, IL1B, ETV5, FTSJ1, IGFBP7, SERPINE2, TIMP1, HOPX, COL10A1,
CD44, NBN, ARHGDIA, MCM4, SERPINE1, TIMM9, PTPN12, SPATS2L, COL15A1, PLSCR1, THBS1, NAV3, SRSF7, NIBAN1, CEP15, CCNE2, DKK3, THBD, FOSL1, TUBB2A, CAMK2N1, TSEN2, DUSP4, TAGLN2, RGS5,
PPFIBP1, MRPL3, LHFPL6, LGALS1, PHLDA1, ESRP1, PDE4B, LAMB1, MMP9, PDP1, EXOSC2, MALL, EREG, PCSK1, ALDH1A3, MAP7, F3, SRPX, SERPINA1, INHBA, TUBB3, LAMC2, TNC, RGS1, AKAP12,
IL1RAP, NRP1, PLAT, COL1A2, IFITM1, CHGB, IER3, CD200, UAP1, C2CD5, SLC2A5, RFC2, RAC2, CCND1, GJA1, DPYSL2, IL1A, TRAPPC4, DPYSL3, TFDP1, PNP, ANXA1, FEN1, ACTN1, GEM,
SPRY4, PEBP1, LSM7, MCM3, ELK3, CDC45, NREP, LSM6, PLAU, STEAP3, EMP1, EIF4EBP1, AMIGO2, RRS1, CD24, ARHGAP29, MICAL2, SORL1, RFTN1, SVIL, RANBP1, SRM, IMPDH2, SOX9, PLAUR,
TARBP1, MYC, CXCL8, C1QBP, MRPL15, DKK1, CDK4, MCF2L, LIG1, SERPINB1, PTGS2, PFDN2, FJX1, RBPMS, MTHFD1, KLF6, NT5E, WWTR1, PYGL, AHCY, RUVBL1, ETV1, STC1, DNAJC12, CSTA,
EEF1E1, C3, KLF9, JAG1, TIPARP, SPARC, LUM, KCTD12, POSTN, ITGA3, PHLDA2, VCAN, UPP1, ST3GAL5, PITPNC1, TACSTD2, DUT, NME1, SPRY2, TSC22D3, MRPL24, RTN1, HMGA2, IFITM3, TGFBR2,
CYP27B1, LMNB2
